# Medroxyprogesterone acetate_SW480

Organism: Homo sapiens
Source: Harmonizome dataset Tahoe Therapeutics Tahoe 100M Perturbation Atlas
Set type: drug perturbation
Association: gene-drug perturbation associations by differential expression of gene following drug perturbation
Measurement: gene expression by RNA-seq

Medroxyprogesterone acetate perturbation in SW480 cell line (Tahoe Therapeutics)

Increased expression (100):
- GAPDH (glyceraldehyde-3-phosphate dehydrogenase)
- EEF1G (eukaryotic translation elongation factor 1 gamma)
- LDHA (lactate dehydrogenase A)
- PGK1 (phosphoglycerate kinase 1)
- PKM (pyruvate kinase M1/2)
- ROBO2 (roundabout guidance receptor 2)
- EEF2 (eukaryotic translation elongation factor 2)
- SLC2A1 (solute carrier family 2 member 1)
- SERPINE1 (serpin family E member 1)
- NKD1 (NKD inhibitor of Wnt signaling pathway 1)
- ENO1 (enolase 1)
- ITGB4 (integrin subunit beta 4)
- HMGA1 (high mobility group AT-hook 1)
- FTH1 (ferritin heavy chain 1)
- GBE1 (1,4-alpha-glucan branching enzyme 1)
- TXNIP (thioredoxin interacting protein)
- PDIA3 (protein disulfide isomerase family A member 3)
- PHLDA1 (pleckstrin homology like domain family A member 1)
- ESYT2 (extended synaptotagmin 2)
- NONO (non-POU domain containing octamer binding)
- KIZ (kizuna centrosomal protein)
- MYC (MYC proto-oncogene, bHLH transcription factor)
- RPS6 (ribosomal protein S6)
- HSP90AA1 (heat shock protein 90 alpha family class A member 1)
- WNK1 (WNK lysine deficient protein kinase 1)
- RPS2 (ribosomal protein S2)
- ADGRL2 (adhesion G protein-coupled receptor L2)
- RPLP0 (ribosomal protein lateral stalk subunit P0)
- ERO1A (endoplasmic reticulum oxidoreductase 1 alpha)
- TGM2 (transglutaminase 2)
- LOC112694756 (uncharaterized LOC112694756)
- SLC5A3 (solute carrier family 5 member 3)
- CDCP1 (CUB domain containing protein 1)
- ANO1 (anoctamin 1)
- P4HA1 (prolyl 4-hydroxylase subunit alpha 1)
- CCNL1 (cyclin L1)
- RNF43 (ring finger protein 43)
- PROX1 (prospero homeobox 1)
- BACE2 (beta-secretase 2)
- TNS4 (tensin 4)
- PABPC1 (poly(A) binding protein cytoplasmic 1)
- NDRG1 (N-myc downstream regulated 1)
- CTSB (cathepsin B)
- LENG8 (leukocyte receptor cluster member 8)
- TEAD1 (TEA domain transcription factor 1)
- ANXA4 (annexin A4)
- PRPF8 (pre-mRNA processing factor 8)
- SLC2A3 (solute carrier family 2 member 3)
- PFKFB4 (6-phosphofructo-2-kinase/fructose-2,6-biphosphatase 4)
- PTPN12 (protein tyrosine phosphatase non-receptor type 12)
- FOSL2 (FOS like 2, AP-1 transcription factor subunit)
- RPL13A (ribosomal protein L13a)
- AOPEP (aminopeptidase O (putative))
- RPL39 (ribosomal protein L39)
- BNIP3L (BCL2 interacting protein 3 like)
- IGF2 (insulin like growth factor 2)
- LDHB (lactate dehydrogenase B)
- EGR1 (early growth response 1)
- AXIN2 (axin 2)
- GNPDA1 (glucosamine-6-phosphate deaminase 1)
- B2M (beta-2-microglobulin)
- MSN (moesin)
- ITGA3 (integrin subunit alpha 3)
- KRT19 (keratin 19)
- EIF4G2 (eukaryotic translation initiation factor 4 gamma 2)
- PLEC (plectin)
- POTEF (POTE ankyrin domain family member F)
- RAD23B (RAD23 nucleotide excision repair protein B)
- HSPA8 (heat shock protein family A (Hsp70) member 8)
- NUP58 (nucleoporin 58)
- ZFP36L1 (ZFP36 like 1 zinc finger CCCH-type)
- EEF1A1 (eukaryotic translation elongation factor 1 alpha 1)
- EEPD1 (endonuclease/exonuclease/phosphatase family domain containing 1)
- YWHAG (tyrosine 3-monooxygenase/tryptophan 5-monooxygenase activation protein gamma)
- NCOR2 (nuclear receptor corepressor 2)
- RREB1 (ras responsive element binding protein 1)
- FLNA (filamin A)
- SCAF11 (SR-related CTD associated factor 11)
- PTCH1 (patched 1)
- NT5C3A (5'-nucleotidase, cytosolic IIIA)
- SFTPA2 (surfactant protein A2)
- TUBA1B (tubulin alpha 1b)
- LRRC58 (leucine rich repeat containing 58)
- SCD (stearoyl-CoA desaturase)
- LRP5 (LDL receptor related protein 5)
- FKBP9 (FKBP prolyl isomerase 9)
- WWOX (WW domain containing oxidoreductase)
- GANAB (glucosidase II alpha subunit)
- RABGGTB (Rab geranylgeranyltransferase subunit beta)
- TMEM47 (transmembrane protein 47)
- SLC16A3 (solute carrier family 16 member 3)
- ANKRD28 (ankyrin repeat domain 28)
- SLC6A4 (solute carrier family 6 member 4)
- STIP1 (stress induced phosphoprotein 1)
- ITSN2 (intersectin 2)
- MACC1 (MET transcriptional regulator MACC1)
- SLC25A13 (solute carrier family 25 member 13)
- ZNRF3 (zinc and ring finger 3)
- PLP2 (proteolipid protein 2)
- CAPRIN1 (cell cycle associated protein 1)

Decreased expression (100):
VCL, TMSB10, INTS6, LMO7, PTMA, RBM39, EZR, RPS24, GMDS, IARS1, NPM1, HNRNPH1, DCBLD2, ARL6IP1, LOC102724023, CDK6, SYT1, NFAT5, CDH13, HNRNPA2B1, GARS1, NF1, THOC2, MAML2, MED13,
ETNK1, DST, TMSB4X, KRT8, ITPRID2, PDE4D, DDX5, AHNAK, ZSWIM6, ANKRD11, CALM2, PPFIBP1, NCEH1, XRCC5, RPL32, ZFAND3, SMURF2, SPATA13, HSP90AB1, CTNNA1, CTNND1, TBC1D22A, ASH1L, RABGEF1, TOP1,
PERP, EZH2, JMJD1C, PDLIM5, MBD5, SLC38A2, MAP4, ERC1, AP3B1, UTRN, RPS21, HSPA5, S100A10, PTPRN2, VMP1, NAP1L1, ITGB1, PRRC2C, IER3, BIRC6, ROBO1, GOLGB1, CDK13, SMC4, EIF1,
POU2F1, CANX, MORF4L2, DIAPH3, ANKHD1, NIPBL, TOP2A, PIBF1, HDLBP, GCLC, SEC31A, ASNS, LRPPRC, SENP5, CRK, STK24, RALY, TAS2R14, OGA, DLG1, ACTN4, GOLGA4, CTDSPL, RPL26, PPP6R3
